Organism: Homo sapiens
Source: Harmonizome dataset NIBR DRUG-seq U2OS MoA Box Gene Expression Profiles
Set type: drug perturbation
Association: gene-drug perturbation associations by differential expression of gene following drug perturbation
Measurement: gene expression by RNA-seq

Increased expression (12):
- EEF1D (eukaryotic translation elongation factor 1 delta)
- RPS15A (ribosomal protein S15a)
- RPL3 (ribosomal protein L3)
- TADA3 (transcriptional adaptor 3)
- RPL5 (ribosomal protein L5)
- RPL11 (ribosomal protein L11)
- VIM (vimentin)
- SRP14 (signal recognition particle 14)
- RNPS1 (RNA binding protein with serine rich domain 1)
- RPS8 (ribosomal protein S8)
- CXCL14 (C-X-C motif chemokine ligand 14)
- GNAS (GNAS complex locus)

Decreased expression (52):
RPS15, RPL37A, MTLN, SNRPB, PEX14, PLEC, COX8A, IKBKG, SPANXB1, ROMO1, HMGA1, AP2S1, SEC61A1, NDUFB10, MYDGF, SNRNP200, YDJC, EIF5AL1, CALR, TAGLN2, NDUFA9, CST3, CLPTM1, UBE2C, PRPF8,
UBA52, MVP, RPS27, ARSI, ASPSCR1, RPS6KB2, RSL1D1, HSPA4, TIMM17B, MOGS, KISS1, TOMM40, AXL, RPLP2, SDC4, PLAUR, MBOAT7, CD81, TXNRD2, GALE, DDOST, C19orf33, CAVIN1, MT1E, CTSD,
IGFBP4, RBM38

Gene set: BA-40-KU28_0.01uM
Dose=0.01uM (Novartis)
